BF-22-EP86_10uM
Homo sapiens, Harmonizome dataset NIBR DRUG-seq U2OS MoA Box Gene Expression Profiles

Dose=10uM, Gsk-1059615, Phosphatidylinositol 3-Kinase alpha (PI3Kalpha) Inhibitors targeting PIK3CA (Novartis, 23582824)

Link: https://pubchem.ncbi.nlm.nih.gov/compound/23582824
Set type: drug perturbation
Association: gene-drug perturbation associations by differential expression of gene following drug perturbation
Measurement: gene expression by RNA-seq

Increased expression (386):
MT2A, NNMT, TIMP1, CCN2, KRT17, IL18, RACK1, PMEPA1, KISS1, COL4A2, UBALD2, RPL3, RPL10A, VIM, RPL19, RPL28, RPL13A, RPS9, RPL12, RPS18, IER3, EEF1D, RPL37, NOP53, WDR45,
C19orf33, C12orf57, IMPDH2, ZNF581, POLD4, MT1E, RPS11, GRN, CATSPER1, VPS28, HRNR, IGFBP7, NBEAL1, TAGLN, RPL32, RPS15, EIF3D, POLR1D, PPP1R13L, PHC2, ABTB1, UBXN1, TGM2, RPS4X, RPS2,
RPL18, RPS28, RNASEH2A, GLRX, NPC2, RPL29, UBA52, APEX1, SERPINE1, HDAC5, RBMS2, RPS5, MCRIP1, CREB3L4, RPL7A, CD44, RPL36, RPL15, RPL8, SLC25A6, RPS27, C6orf15, WIPI2, TMEM256, RSL24D1,
RPLP2, SPSB3, MAFF, PCBP2, CST3, RPS10, GABARAPL1, TMEM101, VSTM1, NDUFAF3, GADD45B, ATP5MC2, RPL23, RPL41, ATF4, MRC2, RPL14, MPST, RPL18A, ERGIC3, ETV4, MZT2A, ABHD14A-ACY1, FAU, NPDC1,
ETHE1, YPEL1, MAGED2, CDT1, RPL27A, RPL35, YIPF3, HAUS4, ACTG1, C5orf46, YPEL3, ITGA3, SUMF2, RPL35A, MZT2B, DNPH1, EIF1, FN1, DNMBP, GAS6, CAV1, PDLIM7, MAF1, RPL5, EDN1,
WDR54, RPL38, TXNRD2, AKR1A1, CCNB1IP1, WDR13, PPP3CA, RPL4, CTSB, CPNE1, DDX39B, ZNF90, MRPL13, DMKN, MYO1E, MT1H, TXNIP, TGFB1I1, SMAGP, NENF, DLGAP4, TP53I3, UBXN6, ALKBH7, EIF3K,
RPS19, MAFK, CLTB, HCFC1R1, GIGYF1, TMEM258, HEXA, SERPING1, FBXO32, CLSTN1, RPS25, IFITM2, MOSPD3, BLOC1S1, CST4, PLEK2, EXOSC5, FLNA, CCNI, CSNK2B, SERF2, AURKAIP1, ESM1, LTBP3, RPS7,
KRT34, RXRB, RPS8, SMIM29, TMSB10, PPOX, CUEDC2, KRT7, GPAA1, LRP10, DUSP12, RHEBL1, RGS10, ROBO4, COMTD1, MXD4, MYO3A, GPX4, NUMA1, CUL7, GMFG, RFTN1, SLC41A3, ACTR1B, NSMF,
MAP3K7CL, RASGRF1, PABPC1, TRPT1, PFDN5, VAT1, PCSK1N, SCG5, RRAS, YIF1A, KRT18, RPP25L, ZYX, COPA, RPL26, GRINA, CSTB, TSTD1, RPL37A, PPP1R35, ITM2C, ITGB5, RPS6, CTDNEP1, PTPRN,
TBC1D2B, TMEM54, RHPN1, AMIGO2, PLAU, EFEMP2, EEF1B2, COX6B1, SPATA20, PLP2, CORO2B, FAAP20, GOLT1A, LETMD1, HMGA1, CTSF, NSMCE1, IFI27L2, PCOLCE, IFNGR2, BAG6, WASF2, DALRD3, SEMA7A, CALM3,
LTBP4, EMP1, SELENOM, ING4, CPSF1, TPT1, ZDHHC4, NT5C, CTSD, DRC4, MXI1, ERCC1, CLN6, CD63, SURF1, MEGF6, RPS13, UBC, ZNF703, CCS, SEZ6L2, FCGRT, NONO, KLHL24, SYCE1L,
RPL34, UROD, EXD3, NEURL2, MYL2, NEDD9, IL11, PPM1N, PPP1R15A, NCOR2, MYADM, NOB1, CIAO2B, MRPL10, LMNB2, OCIAD2, HTR1D, ZKSCAN1, LRRC8A, CASP4, PPIB, CLPTM1L, ITGA2, MDK, RHOG,
PSORS1C1, IGBP1, P2RX4, COL13A1, PIK3IP1, NME1-NME2, RABAC1, HBEGF, RPL22, FGF5, SLC35E2B, H6PD, LRRC75A, IER2, CSKMT, PRICKLE1, GPANK1, SLC25A37, S100A2, CDK16, PPARD, TADA3, DGKI, CYB5R3, POLL,
PCID2, IFFO1, CDIPT, MGST3, DYM, CHCHD5, R3HCC1, EPHA4, PHLDB1, AP4M1, HTRA2, ECI1, SLC2A10, UBL7, PIH1D1, FMNL1, SLC43A1, DPP7, CYS1, CIB2, FUOM, COL6A2, CLIP3, RPL21, CLEC11A,
SHC2, BCAS3, PLXND1, NTNG2, COQ8A, TAF4B, CHST8, SH3PXD2A, SOX8, ENG, DDOST, UNC13D, HBP1, KANK3, MFAP2, THBS1, RNF220, RPL31, CMTM3, CCDC63, KANSL1, PRSS2, MYCT1, PDGFB, GSTZ1,
AEBP1, ZNF740, USP40, RFLNB, ETNK2, ZDHHC1, SSR4, SHARPIN, SPINK1, HEBP1, LONP1

Decreased expression (525):
SCD, DDIT4, COTL1, JPT1, RBM14-RBM4, SDF2L1, NDUFAF8, PRDX1, TPI1, GSTM4, SH3D19, FDFT1, RRP36, TUBB4B, S100A10, PDLIM1, HSPA1A, TMSB4X, ERG28, DEF8, DENR, DNAJA1, FADS2, USP39, SDC1,
KRT10, GPATCH4, EDN2, LDHA, LSM10, LARP6, RRM2, MICOS10, LMBR1, DHRS2, CENPM, CYB5A, THY1, GPC1, PGK1, BIRC5, NME1, AP1M2, UQCR10, ITGAE, TOMM5, LRR1, TFRC, MTCH1, ANXA2,
NOP56, NEK6, MRPS34, GLS2, PACSIN2, ATP5MC1, SFPQ, POLR3K, HNRNPAB, EBNA1BP2, UPP1, CDPF1, MSMO1, SRSF2, SFXN5, CRABP2, WFS1, PSMD8, FTSJ3, CCNE1, ATP6V0B, PGRMC1, MTHFD2, DHCR7, LOC112694756,
NUDT16L1, FEN1, CXCL14, ENO1, ECHS1, BCCIP, TBCD, SUMO2, DBI, PSMG3, UBE2J2, CYCS, MSI2, SIVA1, TIMM23, AKIRIN1, CDKN3, SF3B5, TENT5B, HNRNPA2B1, GDE1, TMEM37, DPH3, CCL26, HNRNPD,
HMGCS1, PFN2, CDC123, PLCXD1, CDC6, FASN, RTCB, DTYMK, NDUFS6, C1QTNF2, DNAJC5, LRRC20, SNRPG, PGP, CCT7, DNAJC8, MAB21L4, HSPA5, BMP4, TUBG1, SUN3, PLAC8, LAPTM4B, CHAC1, YWHAQ,
SOAT2, CALR, MCM3, ARL4C, RILPL2, CTNNAL1, REXO2, SLC25A21, RNF40, RNASE7, ATOX1, HAPLN1, AURKA, TIMM8B, ENO2, CRELD2, MAPK1IP1L, TIMCC, XRCC6, DYNLL1, SRSF7, DCTPP1, PSMB5, VCP, ZBED11,
SMARCA4, TSEN15, GPN2, OAZ1, DNAJC9, CCT5, P4HA2, C11orf24, AAGAB, SNRNP25, DNAJB1, CDK4, SHCBP1, RPS6KA1, EDARADD, PCMT1, GPT2, CSE1L, EIF2S1, DHCR24, CENPX, DNMT1, COPS9, EFHD2, FAH,
TMED9, CCDC167, DYNLL2, NQO1, CEP76, NUDT15, PRELID1, ELAVL1, HACD3, MRM2, LAMTOR5, TNNI3, RBM8A, SERPINH1, MRPS7, NUP155, POLA2, LRRC59, CLDN4, MVK, EIF4EBP1, ACOT7, PHGDH, RAN, HSPE1,
CYB5B, POP7, TFDP1, TUBB2A, BIK, PSMC2, ITGB1BP1, SNRPC, BAIAP2, AFG3L2, ATP6V1E1, PPIF, SRSF9, ZCCHC17, PSMB6, FHOD1, TRA2B, CMSS1, PRDX3, LAMTOR4, HSP90AA1, SREBF1, CCT6A, TIMM22, KRT75,
CTSC, SMIM12, BICDL1, MCM10, SESN2, XPO1, ZNF395, ATP5MF, MICA, WDR62, PCNA, PPME1, SRFBP1, CEBPG, MPC1, AK1, SNRPA1, YWHAG, ALDH9A1, CALM1, RMDN3, ZPR1, NEFL, ZXDB, CRYAB,
CA12, RAD51C, TBC1D24, CNDP2, MRPS11, CENPN, ZNF467, OGDH, NTMT1, PSPH, RAB5IF, MYEOV, COA3, CALB2, PSME3, TACC3, PARP2, TOMM40, TIMM8A, EPDR1, NUDC, RANBP1, CASP6, TIMP3, SUV39H1,
MUSK, MIGA2, CCND3, PDZD2, PARK7, MYBL2, PGAM4, CBX4, RPS27L, UQCRQ, MED27, STARD4, MRPL48, EIF5, EFTUD2, MRFAP1, PFDN1, MRPL20, S100A4, ROMO1, UBE2V2, GTF3C6, CYB561, ANP32E, ACBD6,
NDUFA9, ANAPC15, EIF2B3, AKIP1, FBXO22, KIF5B, TUBA1B, IDH1, UNKL, UGP2, DNM1L, KPNA2, HDGF, CD70, PRPF19, TUBB2B, LLPH, MICALL2, TK1, TIMM13, POLR3E, UQCC2, COX7B, PSMA1, NUP62,
STEAP3, ANAPC7, APMAP, ARPC5L, VLDLR, PGCKA1, CHCHD1, TYMS, RAP2B, GTF2A2, WNT11, EIF6, YWHAH, TEFM, SLC38A12, HNRNPDL, TMEM158, ING3, SEC61B, MELK, ABCD3, COPS4, PPID, RBM3, ORC6,
GDF11, TAC4, ARF3, SRP68, LINC02762, UQCC3, COPS6, ZW10, CCND2, GPN1, C12orf75, DNAJC10, MFSD2A, CCT2, ACSL3, BUB1B, TBC1D31, UQCRFS1, PSMA7, DHX37, GP6, DDX3X, XPO6, TRIP13, BRMS1L,
DDX24, UBE2K, PSMC4, SLBP, NCOR1, DHX15, ADAM9, LRRFIP2, PSMC3, UBL4A, ADI1, NUBP2, CEP55, TPST2, GLO1, CMTM7, ATP5PF, ATP5IF1, IDI1, DCUN1D5, SRSF3, MTHFD2L, NDUFS5, DBNL, SSR1,
MEA1, PKM, RNF11, MRPL41, KIF20B, ATP6V0C, STRA6, EXO5, INAFM2, CHORDC1, TRIAP1, MYL6, NUDT6, APOLD1, RTF2, JMJD6, MROH6, MRPL58, BOLA2B, ATPAF1, RAB8A, TOMM34, AKAP8, MPZL1, HSPD1,
CNOT9, PDXK, TUBA3C, TMEM43, COA4, PNKD, SFXN1, BCL11B, EIF4G2, ARMH4, ATAD3B, ACO1, COPS8, PDE7A, FDPS, UBAC1, MRPL30, PGAM5, PSME4, DIO2, CNN3, JTB, FXN, MRPS23, LAMA5,
ARPC2, MRPS14, PRPSAP2, COMMD7, MED13, ELOC, NDUFA5, EIF4E2, TMEM200C, LSM4, EXOSC7, FKBP4, UBE2F, ATP5PB, TCP1, SRP14, NANS, PCYT2, ARHGAP24, NDUFAF2, TIMM17A, LPIN1, MPRIP, MVD, HSBP1,
LCTL, SUMO1, ZNF598, BOLA3, TXNDC5, SEPTIN11, FOXO6, MYDGF, GLRX5, PANK3, EIF2S2, PTGES2, SLC25A10, PACSIN3, NCKAP1, CRYBG2, POP5, RDH11, POLR2L, ANAPC5, FTSJ1, DNAJB11, KCNJ3, SFT2D1, GRWD1,
HRCT1, PSMC5, KNSTRN, TTI1, PSMD1, ATP5MC3, IRAK1, MRPS6, DHX38, TAF9, PSMD14, LRPAP1, NCOA3, PRPF18, MAPRE2, ANKRD11, SOD1, ASF1A, PIKFYVE, RHOU, SYNCRIP, ABHD6, CDK2AP1, MGME1, COQ3
